# Down-regulated Soluble Proteins In Striatum Of 12 Wk R6/2 Mice PXD004973

Organism: Mus musculus
Source: Enrichr library HDSigDB Mouse 2021
Set type: gene signatures collected for Huntington's disease research
Resource: https://www.hdinhd.org/

Genes (269):
Abi1, Actb, Actc1, Actn1, Actn2, Actn4, Acvr1c, Acy1, Adam9, Adcy5, Agpat1, Ahnak2, Akap8l, Aldh1a7, Ankrd13b, Ankrd63, Ano3, Anxa6, Aptx, Araf, Arap2, Arf1, Arhgap42, Arhgef2, Asic4,
Atp2a2, Atp2b1, Atp4a, B3gat3, Bach2, Bcr, Brms1, Btd, C1d, C2cd2l, Cacna1e, Cacnb4, Cadps, Camkv, Cap2, Capzb, Cbr3, Ccdc136, Ccdc187, Ccdc9, Ccnb2, Cd320, Cdh19, Cdkl5, Cdt1,
Cemip, Cep120, Cep290, Cfap57, Chpt1, Cilk1, Clock, Col3a1, Cope, Cox4i2, Crabp1, Crk, Ctbs, Cuedc1, Cyp46a1, Dag1, Dagla, Dck, Dct, Dctn1, Ddc, Ddr2, Dedd, Dgkb, Dhcr7,
Diras2, Dlg1, Dnah5, Dnajc6, Dnm1l, Dpf3, Drd1, Dst, Dusp3, Eef1d, Ehd3, Eif4g2, Elmod1, Eloa, Etv6, Fam120a, Fat2, Fbn1, Fgfr2, Fkbp14, Fkbp3, Fuz, Gabra4, Gcc1, Gcnt1,
Gga2, Gnal, Gpam, Gpcpd1, Gramd1b, Grin2d, Gripap1, Hbp1, Hcn3, Hcn4, Hecw2, Hgsnat, Homer1, Hsbp1, Hspa1a, Ifrd2, Ift81, Immt, Inf2, Iqsec1, Itpka, Itsn1, Jade3, Kcnd3, Kcnq2,
Krt2, Lamc1, Ldlrap1, Letmd1, Lgr4, Lmbrd1, Lpl, Lrp12, Lrrc28, Lrrc7, Map2, Map7d1, Mcc, Mdn1, Mertk, Mgll, Mpnd, mt-Co3, Myl3, Myo10, Myo9b, Mzf1, Napsa, Ncam1, Ncor1,
Ndnf, Nek1, Nfatc2ip, Ngef, Nin, Nkain3, Nos1, Nphp4, Nrip1, Nsmf, Osbp, Ostm1, P3h1, P4ha1, P4hb, Pcdhga8, Pde10a, Pde1b, Pdk3, Pdrg1, Pgm5, Phactr1, Phactr4, Pld1, Plekhj1,
Plgrkt, Plppr4, Pmf1, Polr3d, Ppfia3, Ppp1r9a, Psip1, Ptpn13, Ptpn5, Ptx3, Rab11a, Rai14, Rasd2, Rasgrp2, Reep1, Relch, Rfx3, Rgs8, Rhbdd3, Rnf139, Rngtt, Rph3a, Rpl39, Rplp2-ps1, Rragd,
Sap30, Septin10, Serpinh1, Sfxn2, Shank3, Shh, Ski, Slain1, Slc10a4, Slc15a4, Slc1a2, Slc25a42, Slc25a51, Slc25a53, Smarcc1, Smim1, Snap25, Sncb, Sowaha, Spag9, Speg, Spryd3, Sptbn2, Sptbn5, Sting1,
Strn, Stxbp5l, Syde2, Syndig1, Syngap1, Syngr2, Synpo, Tap2, Tapbpl, Tcirg1, Tgfbr1, Th, Thrap3, Tle5, Tm9sf1, Tmem161a, Tmem19, Tmem266, Tmem35a, Tmem70, Tmod1, Tmprss13, Tmsb10, Tom1, Tom1l1,
Tpm1, Tra2b, Trap1, Trerf1, Trim13, Trim21, Tsen34, Tubb4a, Txlng, Ubxn6, Vps41, Vps72, Ydjc, Yrdc, Ythdf2, Zkscan1, Zmat2, Zmym6, Zscan25
